# HCAR1 knockdown 96h HA1E

Organism: Homo sapiens
Source: Enrichr library L1000 Kinase and GPCR Perturbations
Set type: genes differentially expressed after knockdown, knockout, mutation or overexpression of the named gene
Resource: https://clue.io/

Up-regulated or higher (300):
A4GNT, AACS, ACTR5, ADAM18, ADGRE1, AIP, AKAP17A, AKAP4, AKIRIN2-AS1, ANKRD26, ANKRD27, AP2S1, APOC4, APOL2, ATP10A, AVL9, AVP, BAIAP2, BAIAP2L2, BCL2, BICRA, BIN3-IT1, BMAL1, BRD2, BTAF1,
BTN2A2, BZW2, C13ORF41, CADPS, CAV3, CBX3, CBX8, CCDC181, CCDC57, CCNJL, CD5, CEND1, CEP152, CFAP46, CGGBP1, CGREF1, CHRNA10, CHRNE, CIC, CLP1, CNOT4, CNPY4, CNTRL, COL4A3, COQ7,
CRYBA1, CXCR3, CYP2B6, CYP2C9, DAG1, DDR1-DT, DDX4, DDX49, DGKE, DHX32, DLGAP2, DLST, DNAJC6, DOCK2, DOK2, DPY19L1P1, DTNB, DUX4L8, EDA2R, EIF4A2, ELK4, ENDOG, ENPP1, ENTPD6, ERG,
ERN2, EXO5, EXTL1, F10, FAIM2, FAM50B, FARP2, FBXO2, FEM1B, FUT2, FUZ, GABRA6, GADD45A, GAS7, GATB, GCM1, GGCT, GIPR, GIT2, GLRA1, GNL3LP1, GNRH1, GOLGA1, GP5, GP6,
GPR135, GPT, GPX5, H2AC4, H2BC3, H3C1, H4C1, HACD1, HBEGF, HERC4, HGC6.3, HIF1AN, HLA-E, HOOK2, HOXA1, HPSE2, HRH2, HSPB1, IFNA6, INSL3, INSL6, IPO7, JPH2, KAZALD1, KCNAB2,
KCNIP2, KCNJ13, KCNJ4, KCNS1, KHDC4, KLF12, KLF17P1, KLHL18, KLHL24, KLHL35, KPNA1, KRI1, KRTAP1-1, KRTAP2-4, LCOR, LILRA2, LINC00472, LOC440792, LPCAT4, LPL, LRIF1, LYN, LYRM1, MAP1LC3B, MAP3K20,
MBNL3, MBP, MED7, MEP1B, MGAM, MLXIPL, MPP1, MRM1, MRPS18B, MRPS18C, MT3, MTA1, MTF1, MTMR10, MUC1, MYB, MYH3, N4BP2L2-IT2, NAA60, NCOA4, NCOA6, NDUFAF7, NEU2, NEUROD4, NFKBIB,
NOL10, NPR3, NPTX2, NPY2R, NR4A1, NTF3, NUP88, ODAD2, OR1G1, OXT, PADI1, PAK1, PCDHA3, PDXK, PEF1, PEX16, PIK3C3, PIN1P1, PIWIL1, PKD2L2, PLCB2, PMS2P3, PMS2P4, PNPLA2, POLG,
PPP2R5B, PRDM16, PRKN, PRM2, PRPF31, PRPS1L1, PSG9, PSMB8, QTGAL, QTMAN, RAB3GAP1, RAC2, RAD51C, RALGPS1, RAP2A, RASAL2, RAX, RBMXL2, REPS1, REX1BD, RGS7, RHOH, RNF103, RNF17, RNF216,
RPA4, RPL38, RPS2P45, RPS3A, RRS1, RSL24D1, RSRC2, RUNX1, SAA3P, SAR1B, SECISBP2, SERPINB8, SI, SLC12A3, SLC25A31, SLC26A1, SLC39A9, SLC9A2, SMOX, SNF8, SP140, SP2, SPACA1, SPAG11A, SPAG4,
SPATA1, SPATA2, SPATA2L, SPATA31C2, SPINT1, SPINT3, SQOR, ST8SIA5, STAP2, STAT5A, SYCP2, TAF9B, TANC2, TCFL5, TIMM44, TMEM121, TMEM160, TMPRSS11D, TOMM20, TPX2, TRAK1, TSKS, TSPY1, TSR1, TTBK2,
TTC12, TTLL5, TUBA3C, UBE2D3, UBXN1, USP2, USP29, VRK3, VWA7, WSCD2, YBX1, YEATS4, ZBTB6, ZCCHC4, ZFP64, ZNF14, ZNF254, ZNF287, ZNF324B, ZNF446, ZNF492, ZNF493, ZNF518A, ZNF556, ZNF668

Down-regulated or lower (300):
IL5RA GLI1 FLT4 RPS6 FNDC8 GRIN2D CDKL5 H3C7 R3HDM1 SBF1 PMS1 KDM4A TIMELESS SLC66A1 EMP2 SLC22A17 RFPL1 CEP112 ZNF407 TYMS MED21 SUZ12 KCNH1 ELOVL1 NHEJ1
KCNB2 CMA1 CLSTN3 PDE4C BTC ZNF471 EFS EPHA7 EXT1 LGI2 ZYX CTSK GDNF RUNX2 MTMR7 ABITRAM PACC1 OLFM1 ZNF778 PDC GOLGB1 ITGA8 FILIP1L MYCNOS COL4A6
GCLM ZNF345 WNT1 RS1 YARS2 KCNQ1DN UBXN4 MT1X CEACAM3 SMAD6 PBOV1 NPAS3 TAS2R10 CACNB2 RPL36A EDA ASCL1 SMARCD1 PLA2G2F RPL23AP7 TIGD6 ST8SIA2 CACNG2 CRTAM TYW2
ZNF343 CLDN14 GABRR1 ZNF3 FN3K AKAP5 MSH4 TUBA1A RAB2A VCAN TNP1 H2AC13 PATZ1 PSMB2 PDE12 PCDHGB6 CCAR2 IGLV6-57 CAAP1 OR7E87P VPS52 ASCL2 SRY MAPKAPK5-AS1 OR3A1
SMG7-AS1 NMUR1 PIK3C2G PHAF1 ITFG1 TPI1 MTMR8 EYA3 POU1F1 SOX14 GTPBP10 CHRNA3 IFNA8 VENTXP1 GGA3 HOXB13 KRTAP9-9 POU6F1 POU4F3 TRAC ITK USP53 TMC7 COQ8B LOC729799
SCARF1 MGC13053 COL13A1 JPH3 LCAT OMP MPL MYCT1 CLDN17 TJP2 SNX29 EMSY LPAL2 ANAPC5 FCGR1A INVS FAM135A NKX6-1 RAB1B HOXC13 LMF2 CYP51A1 EPHA5 C10orf88 SARS2
CCDC87 CRY2 CHRNB3 BCL7A ASMT SSR1 CHRNB4 FBLN1 OR2F1 AMPD2 OR2J2 IPO8 THRA CNGB1 KRT23 NPAS1 DELEC1 EPOR PRPF40A LOC100131298 EDIL3 XRCC2 UBASH3A GNGT1 SCGB2A1
ADRB1 SRP14 PTPN1 HGD LRP1 AGGF1 VWA8 RNF2 FAM76A CTDSPL PPIB SLC25A42 IL3 ARL15 COL9A1 NCKAP1 ABCF2 ATAT1 RHBDD3 BACE1 CCL24 SMAD9 CSTPP1 SLC5A4 DRD3
ELOA2 ADGRV1 KCNH6 CASKIN2 RGS17 DLL3 RBMY2FP RFPL2 ZNF248 MYO1B POLR1G KAT8 RBBP9 RECK THTPA GBP1 ADAM10 CFAP68 ATXN10 CDH8 SOX18 IGFBP7 GSC2 RNPEPL1 PDE11A
JAK3 CALY PTGIR VAC14 SMIM2 BTNL2 ARHGAP1 PYGM ZC3H7B MFAP5 CUX2 DHFR GPATCH4 MLNR HR44 LOC100128640 SHANK2 MLLT1 ZBTB7C FASLG HMGXB3 SMIM14 BTN2A3P PCDH11X HLA-DRB4
OR12D2 SNCAIP TAF2 PAPOLB CACNA2D1 SKP2 MIR622 CD96 CAV1 RAB6A MUSK EFCAB6 AOC2 LOC1720 LARGE1 TAGLN3 AMIGO2 FKBP15 HOXD13 SUMO4 H2AP SCGB1D2 FBXL8 CUL7 SLC4A10
MCM3 TES FOXE3 HMGCL SURF2 HCRTR1 MS4A4A CPNE6 IQSEC1 PLXNB3 KIF5A ZNF550 ZNF41 ZNF609 SCNN1D KCNV1 HAPLN2 GPATCH1 IL36RN NOX5 IFNA14 PODXL2 FRMD4B TRBV10-2 OPN1SW
